H5N1 influenza virus_human_macrophage_GDS3595_microbe:91
Homo sapiens, Enrichr library Microbe Perturbations from GEO

Study: GDS3595
Set type: genes differentially expressed after infection
Resource: http://www.ncbi.nlm.nih.gov/geo/

Up-regulated or higher (357):
ZNF69, HTR1A, EDN2, KRTAP5-5, WNT3, BHLHA9, LOC101928673, MAPK15, LOC400863, RBL1, PRR23A, OR2T10, GUCA2A, GALNT16, MAP1LC3A, TMEM105, LOC100131170, FOXA2, CNBD2, FAM99A, MIR92A2, MIP, ITPKA, SACK1E, LOC401357,
DHRS7C, ZNF154, LINC00200, TRIM7, CELF5, CISH, IFNB1, PTGS2, IYD, ITGA9, GPN3, POU6F1, KRTAP5-7, LOC728690, CLRN2, KCNA6, AMN, PRAMEF20, MAP6, NEU2, PYY2, LOC400707, LCE1C, ASB11, FAM185A,
CSPG4P1Y, LOC100996634, MTUS2, OR10S1, FOLH1, FLJ13224, ZSCAN1, IL2RB, ZNF516-DT, CYP21A2, CYP26B1, GPR37L1, XAGE-4, BSX, CLDN5, LCE1D, SYNGR3, FZD1, CLEC4GP1, C20orf181, PPIEL, ZNF487, GPRIN1, IGDCC4, IGFALS,
MGC10814, AXL, GPR6, EPB41L4A-AS2, LOC613206, TEX44, AJM1, DIO2, RHPN1, PRSS33, ANKRD20A1, MT1L, LOC441233, PGLYRP2, PPP1R35, KRT85, PRSS16, LTA, GPRC5A, KRT6B, LOC646976, SEPTIN5, FAM215A, CH25H, C20orf173,
BCAN, CASZ1, LDHAL6B, PCDHB8, OSR1, SBK2, CCL4L1, HAND1, TPPP, KRTAP9-1, NPPC, KRT33A, GLI2, VSTM2B, PRDM6, ABCC6, PTX4, REEP6, HSD3BP4, KRTAP10-9, OR4D2, GRB7, CTRC, OR2B11, SLC12A4,
BORCS6, POU5F1P3, TMPRSS6, SOX12, SLED1, CYP26C1, HAPLN4, DUSP2, LOC554206, ADRA1B, RPH3AL, FLJ38379, GDF10, PCDHA3, THY1, C2CD4C, MYOM1, SCGB1A1, ZNRF2P1, MAPK12, LINC00898, FLJ41170, MCC, PRM3, LY86-AS1,
IL1B, LOC100130872, SP9, CYP1A2, SRP19, ENTPD8, SPDYC, USH1G, PODNL1, SLC29A4, LOC100130285, SNORA80B, MAGEA1, HSPA7, MAGEA9B, FLJ13744, RAB11FIP5, CIMAP1B, ZIC2, MRGPRD, NLGN2, SIX4, RAP1GAP, OR13J1, FLJ22184,
CTRB2, KIF2B, EGFR, AMOT, OR5C1, FLJ38773, ZFTA, CCL1, LOC440313, OR2Z1, C1QTNF6, PCDHB5, SPACA6, KRTAP10-1, HTR3D, ZNF503-AS2, IVL, PRAMEF5, TMEM25, PMAIP1, ARSI, H19, TERT, LOC642648, UCN3,
THBS1, MIRLET7I, IFIT2, DIPK1B, LGALS7B, OR14C36, LHB, ZNF837, LINC00839, CPSF4L, ZNRF3-AS1, OR2T8, DIO3, KRTAP4-3, NFKBIZ, PRSS40A, LINC01356, LOC100130433, TF, CELA3B, MIR375, POM121L12, CTU1, ELANE, ZNRF4,
CLCNKA, KIF27, XRCC3, IL38, OR2W5, RD3, CD3D, INHA, GHRHR, MXRA5, LOC100129572, FLJ45825, CEACAM16, LOC100506571, NANOS2, TMEM132C, OR10P1, CYP2W1, SDK1, TMEM72, RASGRP2, FLJ25758, TFAP2E, SPATA41, GZMK,
TEX29, NKAPP1, GATA5, PLEKHG3, LOC442132, SPAG4, CCNO, ITGA2, NKX1-2, KRT86, SFN, NTSR1, SRP14, LINC00955, FAM163B, LINC01512, CLDN6, B3GNT1, CALML3, HCG27, THBS2, CCL4, MIR194-2, MYOG, PLAC8,
RPL19, IFIT1, ZNF835, SLC38A8, CCDC121, NALF2, CSF3, BARHL2, UBL4B, SYNDIG1, KASH5, URAD, KIR2DL5B, RASGRP4, TMEM247, FOXL2, CRCT1, MXRA8, IFIT3, CXCL2, PLIN4, H1-7, KRTAP10-2, FZD8, TRIM72,
POU5F2, TFF1, VWC2L, LCE3A, MIR181C, SHANK2-AS3, LINC00896, LINC02875, PLA2G2E, WNT7B, HBB, IGSF9B, POU4F2, FLJ43315, VEGFC, C4orf50, SLC13A4, LINC01600, APOA1, TSSK6, LRRN4, CXCL1, CNN1, IFI44L, PRAP1,
HES4, HOMER2, FEV, NKAIN1, GPR31, TNF, PRAMEF6, TCEANC, PIEZO1, SHISA2, ZNF737, CACNG6, IFNL2, EXOC3L1, KCNK12, SPECC1L-ADORA2A, FOXR1, HOXA5, FAM110C, HELT, SOX8, VMO1, NOXO1, PDE6G, CRACD,
KIR3DS1, BCL2L14, ERVH-4, SHH, PRNT, IFFO2, SPPL2C

Down-regulated or lower (243):
ADCY5, AKNAD1, AKR1C2, ANAPC10, ANKRD26, ANKRD36B, APBB3, ARPC4-TTLL3, BLM, BRCA1, CASP10, CASP14, CCDC59, CCDC66, CCNB2, CCNB3, CD24, CDRT4, CEACAM8, CENPI, CHORDC1, CLNS1A, CLTC-IT1, COX11, CSGALNACT1,
CSN1S1, CXADR, DCLRE1A, DMBT1L1, DNA2, DPCD, EFHB, EID3, EPCAM, ERV3-1, ERVK13-1, ETAA1, EXO5, FAM111B, FAM177A1, FAM216B, FAM229B, FANCD2, FANCL, FARS2, FITM2, FLJ16171, FLJ42627, FLJ44896, FLJ45248,
FSD1L, GAS5, GDPGP1, GEM, GEMIN6, GEMIN8, GNG12, GOLGA6B, H1-10-AS1, H1-6, H2BC5, H2BC9, H3C2, HACE1, HINFP, HIVEP2, HSPA1L, IFNE, IFT70B, IFT74, IGBP1P1, IGKV3-20, IPCEF1, IQCK, IRF4,
KCNT2, KIF21A, KIR2DS5, KLHL32, KLRC3, KRT8, KRTAP21-1, LINC00654, LINC01602, LINC02901, LOC100131496, LOC100506990, LOC400590, LOC645188, LOC646358, LRP2BP, LRRC37A, LRRC37B, LTF, LUZP4, LYAR, MAP1LC3B, MAPDA, MAPKAPK5-AS1, MCM8,
METTL15, MIR103B2, MIR143, MIR29A, MIR30E, MIR410, MIR517C, MIRLET7C, MMP8, MSL3B, MTX3, NDC80, NEK11, NHLRC1, NPFF, NPR1, NR2C1, OR10X1, OR1D2, OR2L8, OR2Y1, OR3A3, OR51G2, OR52K1, OR52N1,
OR9A2, OR9H1, ORC1, PAGE2, PCOTH, PIGN, PIP5K1B, PKN2, PLK4, PMS2P1, PRECSIT, PTBP2, RAB28, RAD9B, RASA4, RBM45, RNF185, RNU4-2, RNU5A-1, RNU5B-1, RRP8, RSPH3, RUMY1, RUSC1-AS1, SASS6,
SCARNA9, SFTPC, SGCB, SLC25A26, SLC26A3, SLC40A1, SLC9B1, SMAD5, SMIM5, SNORA19, SNORA28, SNORA36A, SNORA36C, SNORA67, SNORA73A, SNORA74A, SNORD103B, SNORD116-20, SNORD116-22, SNORD116-4, SNORD116-6, SNORD117, SNORD14E, SNORD24, SNORD25,
SNORD26, SNORD29, SNORD32A, SNORD36B, SNORD45B, SNORD47, SNORD53, SNORD60, SNORD63, SNORD64, SNORD75, SNORD82, SOSTDC1, STARD7-AS1, STK32A, STPG1, SULT1A2, TAS2R19, TAS2R45, TBC1D8B, TCTN2, TGFB2, THUMPD3-AS1, TLR5, TMEM186,
TMEM244, TRMT13, TSPAN5, TSPAN6, TSR2, TTK, TXNDC16, UGT2B17, UIMC1, ULBP3, USP4, USP8, VCPKMT, WDR3, WDR5B, WFDC9, XAGE5, XCL2, ZBTB42, ZCCHC4, ZKSCAN2, ZKSCAN3, ZNF14, ZNF225, ZNF230,
ZNF280C, ZNF283, ZNF343, ZNF415, ZNF43, ZNF492, ZNF566, ZNF570, ZNF586, ZNF587, ZNF587B, ZNF594, ZNF613, ZNF620, ZNF667-AS1, ZNF75D, ZNF799, ZNF830
